# Captopril_NCI-H661

Organism: Homo sapiens
Source: Harmonizome dataset Tahoe Therapeutics Tahoe 100M Perturbation Atlas
Set type: drug perturbation
Association: gene-drug perturbation associations by differential expression of gene following drug perturbation
Measurement: gene expression by RNA-seq

Captopril perturbation in NCI-H661 cell line (Tahoe Therapeutics)

Increased expression (100):
- PABPC1 (poly(A) binding protein cytoplasmic 1)
- ZNF292 (zinc finger protein 292)
- SPAG9 (sperm associated antigen 9)
- MRPS30 (mitochondrial ribosomal protein S30)
- VIM (vimentin)
- MKLN1 (muskelin 1)
- PFN1 (profilin 1)
- ANXA5 (annexin A5)
- ZEB2 (zinc finger E-box binding homeobox 2)
- TRIO (trio Rho guanine nucleotide exchange factor)
- ZC3HAV1 (zinc finger CCCH-type containing, antiviral 1)
- RAB7A (RAB7A, member RAS oncogene family)
- KMT2E (lysine methyltransferase 2E (inactive))
- DNAJC1 (DnaJ heat shock protein family (Hsp40) member C1)
- PPP1R12A (protein phosphatase 1 regulatory subunit 12A)
- USP3 (ubiquitin specific peptidase 3)
- HSPD1 (heat shock protein family D (Hsp60) member 1)
- NAMPT (nicotinamide phosphoribosyltransferase)
- MTF2 (metal response element binding transcription factor 2)
- TBC1D12 (TBC1 domain family member 12)
- SEMA3A (semaphorin 3A)
- CDH10 (cadherin 10)
- AKAP9 (A-kinase anchoring protein 9)
- RTN4 (reticulon 4)
- MB21D2 (Mab-21 domain containing 2)
- RPL5 (ribosomal protein L5)
- PTPN12 (protein tyrosine phosphatase non-receptor type 12)
- MED13L (mediator complex subunit 13L)
- FBXO11 (F-box protein 11)
- SLC2A3 (solute carrier family 2 member 3)
- ARHGAP12 (Rho GTPase activating protein 12)
- HMGA1 (high mobility group AT-hook 1)
- ADAM9 (ADAM metallopeptidase domain 9)
- EIF3H (eukaryotic translation initiation factor 3 subunit H)
- RAD23B (RAD23 nucleotide excision repair protein B)
- KAT6A (lysine acetyltransferase 6A)
- CDH19 (cadherin 19)
- RASAL2 (RAS protein activator like 2)
- SOX5 (SRY-box transcription factor 5)
- CALCR (calcitonin receptor)
- NFAT5 (nuclear factor of activated T cells 5)
- IFRD1 (interferon related developmental regulator 1)
- PRR16 (proline rich 16)
- CDC73 (cell division cycle 73)
- PGAP1 (post-GPI attachment to proteins inositol deacylase 1)
- PDE4D (phosphodiesterase 4D)
- EMP1 (epithelial membrane protein 1)
- ORC4 (origin recognition complex subunit 4)
- PRP4K (pre-mRNA processing factor kinase PRP4K)
- TMEM165 (transmembrane protein 165)
- B4GALT5 (beta-1,4-galactosyltransferase 5)
- STRN3 (striatin 3)
- ERO1A (endoplasmic reticulum oxidoreductase 1 alpha)
- ZFAND3 (zinc finger AN1-type containing 3)
- PRRC1 (proline rich coiled-coil 1)
- WSB1 (WD repeat and SOCS box containing 1)
- KDM6A (lysine demethylase 6A)
- CITED2 (Cbp/p300 interacting transactivator with ED-rich tail 2)
- DDAH1 (dimethylarginine dimethylaminohydrolase 1)
- ENAH (ENAH actin regulator)
- CXADR (CXADR cell adhesion molecule)
- PRRC2C (proline rich coiled-coil 2C)
- ANKRD33B (ankyrin repeat domain 33B)
- HNRNPA2B1 (heterogeneous nuclear ribonucleoprotein A2/B1)
- PDGFC (platelet derived growth factor C)
- BACH2 (BACH transcriptional regulator 2)
- PSMD14 (proteasome 26S subunit, non-ATPase 14)
- TSC22D2 (TSC22 domain family member 2)
- BAZ1A (bromodomain adjacent to zinc finger domain 1A)
- SUPT5H (SPT5 homolog, DSIF elongation factor subunit)
- MTMR3 (myotubularin related protein 3)
- TCEA1 (transcription elongation factor A1)
- TJP1 (tight junction protein 1)
- MTDH (metadherin)
- ID2 (inhibitor of DNA binding 2)
- RYBP (RING1 and YY1 binding protein)
- SERTAD2 (SERTA domain containing 2)
- MAP3K2 (mitogen-activated protein kinase kinase kinase 2)
- NUP58 (nucleoporin 58)
- SMURF2 (SMAD specific E3 ubiquitin protein ligase 2)
- GAPDH (glyceraldehyde-3-phosphate dehydrogenase)
- RHEB (Ras homolog, mTORC1 binding)
- TBL1XR1 (TBL1X/Y related 1)
- PTMA (prothymosin alpha)
- SSBP2 (single stranded DNA binding protein 2)
- TRAK1 (trafficking kinesin protein 1)
- CNOT2 (CCR4-NOT transcription complex subunit 2)
- BIRC6 (baculoviral IAP repeat containing 6)
- RLF (RLF zinc finger)
- USP12 (ubiquitin specific peptidase 12)
- GAB2 (GRB2 associated binding protein 2)
- RBMS2 (RNA binding motif single stranded interacting protein 2)
- UBA6 (ubiquitin like modifier activating enzyme 6)
- FNDC3A (fibronectin type III domain containing 3A)
- LMAN1 (lectin, mannose binding 1)
- RAI1 (retinoic acid induced 1)
- RNASEH2A (ribonuclease H2 subunit A)
- HSP90AA1 (heat shock protein 90 alpha family class A member 1)
- HBS1L (HBS1 like translational GTPase)
- QKI (QKI, KH domain containing RNA binding)

Decreased expression (100):
CADM2, HSP90B1, NPM1, TMSB10, UACA, HNRNPU, NTM, ERBB4, PRKDC, SNX6, CTNNA2, LAMC1, HSP90AB1, CENPF, H1-4, CTNNA3, MEIS2, RPS2, AHNAK, CKAP5, ATP5F1B, BMPR2, AKAP12, MKI67, MACF1,
MYH9, DST, MDK, CLTC, EEF1A1, HNRNPH1, ADGRV1, GPC3, ITGAV, RPL11, TMSB4X, PRKD1, HNRNPA1, TFRC, TARS1, H1-5, HNRNPK, NCOA1, SMYD3, STMN1, DLG1, RPS6, RPL37, SET, PARD3B,
PDIA3, HMGB2, COL5A2, ZC3H12B, TBC1D5, SFRP4, APP, RPS19, HSPA5, IGF2BP3, BBX, MAP4, ROBO1, RPL35A, ATAD2, SIPA1L3, COL3A1, ENO1, SMC4, SRSF11, PRKRIP1, CALM2, MYL6, IQGAP1, LARS1,
KDM3A, ITGB1, EXOC6B, RPL23, HSPA9, PBX3, TPX2, SFPQ, CCT5, NKTR, UTRN, RPS10, PNN, RPL4, MBD5, CEP192, H1-0, PDCD5, ARHGAP11A, UBR5, RPL21, NUCKS1, PAICS, CFL2, DNAJC5
